Gene list: GPR153 knockdown 96h HT29
Species: Homo sapiens
Database: Enrichr library L1000 Kinase and GPCR Perturbations
Set type: genes differentially expressed after knockdown, knockout, mutation or overexpression of the named gene
Resource: https://clue.io/

Up-regulated or higher (300):
CXCR3, EIF1, HCP5, APBA1, TNFRSF10D, EFHC2, RBM4B, ACOX2, PAX7, STX2, TESK2, IFNA10, MOCS3, CNNM2, ARHGAP24, NT5M, COL16A1, ZKSCAN1, BICRAL, BTN2A2, FEZ2, EIF4EBP1, TAT, PIEZO2, PHAF1,
GBX1, TNFRSF10B, WASHC3, ALG3, PXN, ARAF, CCPG1, RALGAPB, RTF2, HLA-DRB6, PDE7B, SRRT, UTP20, PPP2R5D, ZSCAN32, PIERCE1, LAG3, OSBPL2, LINC00472, RIPOR2, OVGP1, SSX2IP, ZNF813, SFPQ, YIPF3,
AMPD2, PABPC3, LSM6, HEYL, CNDP2, ST6GAL1, CEP104, ZNF592, MAST3, KIF17, SLCO1C1, SETD1A, FIP1L1, RALGPS1, DNAJB2, PCDHB3, SLK, ABCC5, ZC2HC1C, PFKFB4, MAP2K2, ZKSCAN4, MMP25, MRGBP, ANKRD26,
IGHM, LINC01711, DNAH6, POLM, KLF12, ZCCHC14, BZW2, SMURF1, NLRP1, CDC50A, RER1, SUCLG1, BAZ2B, TRMT1, LAMA1, PAPPA2, CSGALNACT1, MNS1, BAIAP3, GRK1, ATP11A, CD2, MYC, PLD2, SIK3,
ELK1, ULK4, PPP1R14B, DRD4, EBNA1BP2, CDKN2A, MINK1, HS6ST1, KIN, TMEM214, PKIG, PTPRS, MAP2K5, ATG10, KLHL28, HSPBAP1, PILRB, SLC38A3, KLHL22, NPY1R, ENTPD6, SEC14L1, PCNX2, TSGA10, EPHA3,
PDE1B, ESF1, NUDC, OSGIN1, AP5S1, TRAF3, EGR1, COL11A2, PES1, EIF3H, CNOT9, PPARD, BUD31, SLC35A2, ANXA9, H4C7, SMYD2, CIITA, SIKE1, IBSP, NFKB2, SPATA6L, MMP14, WWP2, PIGQ,
KRT6A, RPS2, PSMB10, PCDH1, ZNF3, SERPINA5, C3orf18, FUT5, IL21, ZBTB18, PRDM2, U2AF2, PDCD1, TRPM2, PPFIA2, SETD4, HCG26, SLC17A9, HRH2, PPP1R12B, ATG9A, MIA2, PKLR, BRF1, PIGK,
MAVS, IRAK4, WBP4, RNF123, SMG5, GNL2, HSPG2, CPQ, ATF7, ACVR1, HSD17B14, ATXN2L, TLL2, RALGDS, KCNIP1, IGF2R, DZANK1, PDCD4, HMGA1, HHAT, CEP162, EFCAB6, CXCR6, MLL4, KCTD17,
GNG10, CDKL2, RIC8B, IPPK, LFNG, CCNT2, UPF1, SZT2, DUSP9, DMWD, NMRK2, CYB5R1, CD209, PLEK, PRKCH, SECTM1, UBASH3A, ZNF7, TNR, ABAT, TUBGCP2, CLXN, LOC729164, PMP22, STAU1,
TNRC6B, SNAP23, GZMM, SNRNP200, TRIO, BIN3-IT1, HEMK2, GMEB2, RGS10, SERPINB13, KLHL21, AOAH, TAOK3, CLUH, RASGRF1, PHF20L1, GRIN1, PARL, TTLL5, COLQ, USP6, MBD4, PDE6D, CGREF1, CLCN2,
PRKAB2, MYRIP, DTNB, OR7E19P, RPAP3, PCDHA10, KIAA0087, FXN, NPIPB3, F10, GREB1L, CBR3, BBS9, BEST2, BRAP, RNGTT, PAX8, TESMIN, PXMP2, MTNR1B, AKIRIN1, EXTL3, DNAI7, ZNF571, SULT1B1,
PALMD, GPR25, PPARA, DENR, CLEC1A, ZZEF1, IFI44, RPL36, ALDH1L1, C22orf46P, CEACAM5, DVL2, ANGEL1, TGFBR1, PRDM1, AAK1, FBRS, PRKRIP1, LY96, CHCHD7, APOC4, RNFT1, EIF3M, PROC, KLF17P1

Down-regulated or lower (300):
AASS, ABCB4, ABCC8, ACE2, ACTL6B, ADCYAP1, ADRB3, AGK, AKAP6, AKT3, ALG8, ANKRD53, ANP32E, APH1A, ARHGAP11A, ARID4A, ART4, ARTN, ASF1B, ATMIN, ATP10B, ATP2C1, ATP7A, ATP8B2, AZU1,
BANF1, BCKDHA, BMP8B, BRCA2, BTBD7, BTNL8, C11orf58, C1orf159, CAB39L, CABP1, CACNA1F, CACNA1H, CACNA1S, CADM3, CADPS, CALML5, CAND2, CAV3, CCAR2, CCNB1, CCR6, CCT8, CD7, CDC42EP3, CDK4,
CDK5RAP2, CDX4, CENPM, CEP41, CFTR, CHP2, CMC2, COL4A3, CRACDL, CSDC2, CSNK2A1, CSRP1, CSTF2, CYP39A1, DHDDS, DLX4, DMC1, DNAJC16, DNMT3L, DPYSL2, DSC3, EFCAB14, EFCC1, EIF1AX, EIF5A2,
EN2, ENPP4, EPN3, ERBB2, ERCC6L, EXOC6B, EXOC7, EYA3, F2RL2, FAABTP, FAM89B, FEN1, FIBP, FLRT1, FOXB1, FOXL2, FOXN3-AS2, FRMD1, FSTL4, GABARAPL3, GABRG3, GATA2, GLRA1, GNAI3, GNG13,
GPBP1L1, GPR27, GPRASP3, GRIP1, GRM1, GRM8, GTF2A2, GTF3A, GUK1, H1-2, H2BC14, H2BC3, H3-4, H4C13, HBD, HEPH, HEXA-AS1, HLF, HOXA10, HOXB3, HOXD12, HOXD3, HSPA8, IARS2, IBA57,
IDE, IFNA2, IFNGR2, IGH, IGHG1, IGL, IGSF9B, IL10, IL10RB, IL21R, IRF1, ITGAE, ITGAM, ITPA, KCNH1, KCNK10, KCNN1, KCTD2, KRT37, KRT9, LAMTOR5, LGALS14, LILRP2, LLGL1, LMCD1,
LMNB1, LOC100130354, LOC100507164, LRIT1, LRRC37A4P, LRRC40, LSM12, LZTR1, MAGIX, MAGT1, MAPK13, MAPRE1, MCUB, MCUR1, MEST, MIP, MIR622, MIS18A, MKLN1, MRPS34, MRS2, MTHFR, MTMR3, MUSK, MVP,
MYL4, MZB1, NCK2, NDST2, NDUFS8, NECAP1, NEUROD6, NEUROG2, NIPAL2, NMUR1, NPTX2, NPTXR, NRG2, NRL, NRXN1, NRXN2, NSG2, NSL1, NTN1, NUP85, NXF3, NXPE4, OR10C1, OTUD7B, P2RY1,
P4HB, PAX3, PCBP1, PCDHA2, PCDHA5, PDE6G, PDIA4, PECAM1, PKD1L1-AS1, PLCH1, POF1B, POLD3, PPP6C, PRKG2, PRORP, PTPN9, PTTG3P, RANBP1, RASGRP2, RASSF7, RB1, RBM4, RBPJL, RDH8, RECK,
RHBDD3, RIC3, RIMS3, RNH1, RPL37, RPP38, RUNX1T1, RXFP3, SCAF11, SCNN1B, SCRT1, SHISAL1, SLC15A1, SLC17A5, SLC25A22, SLC2A9, SLC6A15, SLC75A1, SMR3A, SNAP25, SORL1, SOX1, SP3P, SPOUT1, SPRED2,
SREK1IP1, SSX1, SSX3, SUMO2, SUMO4, SYP, TACR1, TAF10, TBC1D29P, TBCCD1, TBCE, TCEA1, TDRD1, TERF2, TGM1, THAP11, TIMM22, TLN2, TMCO1, TMEM115, TMEM156, TMEM164, TMPRSS15, TNFAIP2, TNFSF14,
TNNC1, TNNI3K, TOGARAM1, TOMM20, TRIM3, TRMT61A, TRO, TRPM6, UNC93A, UTP18, VAV1, VIPR1, WDR4, WDR70, WDR74, WNT8B, XCR1, ZMAT4, ZMYM4, ZNF133, ZNF202, ZNF302, ZNF355P, ZNF446, ZNF770
